Gene list: CPC013 HT29 6H-BRD-K23657553-10.0
Species: Homo sapiens
Database: Enrichr library LINCS L1000 Chem Pert
Set type: genes differentially expressed after treatment with a drug or compound
Resource: https://clue.io/

Up-regulated or higher (28):
- ABL1 (ABL proto-oncogene 1, non-receptor tyrosine kinase)
- ADAP1 (ArfGAP with dual PH domains 1)
- ANAPC5 (anaphase promoting complex subunit 5)
- ANKRA2 (ankyrin repeat family A member 2)
- AP1M2 (adaptor related protein complex 1 subunit mu 2)
- ARHGAP28 (Rho GTPase activating protein 28)
- BATF (basic leucine zipper ATF-like transcription factor)
- BID (BH3 interacting domain death agonist)
- C14orf93 (chromosome 14 open reading frame 93)
- CA12 (carbonic anhydrase 12)
- CACYBP (calcyclin binding protein)
- CBFA2T2 (CBFA2/RUNX1 partner transcriptional co-repressor 2)
- CCL18 (C-C motif chemokine ligand 18)
- CFAP45 (cilia and flagella associated protein 45)
- CLPX (caseinolytic mitochondrial matrix peptidase chaperone subunit X)
- CR2 (complement C3d receptor 2)
- DENR (density regulated re-initiation and release factor)
- DNAJC9 (DnaJ heat shock protein family (Hsp40) member C9)
- DSG2 (desmoglein 2)
- EP400 (E1A binding protein p400)
- FOXM1 (forkhead box M1)
- HEBP1 (heme binding protein 1)
- NAXD (NAD(P)HX dehydratase)
- NHLRC2 (NHL repeat containing 2)
- NOTCH1 (notch receptor 1)
- ZNF783 (zinc finger protein 783)
- ZPBP (zona pellucida binding protein)
- ZSCAN12 (zinc finger and SCAN domain containing 12)

Down-regulated or lower (10):
- ASF1A (anti-silencing function 1A histone chaperone)
- ENPP1 (ectonucleotide pyrophosphatase/phosphodiesterase 1)
- GGCX (gamma-glutamyl carboxylase)
- KRT31 (keratin 31)
- NPBWR2 (neuropeptides B and W receptor 2)
- NPY (neuropeptide Y)
- NR2F6 (nuclear receptor subfamily 2 group F member 6)
- PNLIPRP2 (pancreatic lipase related protein 2 (gene/pseudogene))
- RARB (retinoic acid receptor beta)
- ST3GAL6 (ST3 beta-galactoside alpha-2,3-sialyltransferase 6)
